CRCGN008_HEPG2_24H:L13
Homo sapiens, Harmonizome dataset Carcinogenome Chemical Perturbation Carcinogenicity Signatures

benzo(a)pyrene 20.18 um perturbation at 24 h in HEPG2 (Carcinogenome)

Set type: small molecule perturbation
Association: gene-small molecule perturbation associations by differential expression of gene following small molecule perturbation
Measurement: gene expression by L1000 assay

Increased expression (1000):
PSMB8, CDPF1, INPP1, ABCB6, LSR, ABHD4, AMDHD2, P4HTM, ABCC5, E2F2, LRP10, CCDC92, BPHL, BLCAP, RPS6KA1, TWF2, TIMP2, CTSL, EGF, SNAP25, DUSP14, SSBP2, TESK1, GATA3, LOXL1,
RFNG, KLHL21, MICALL1, DCUN1D4, PMAIP1, CPSF4, SHC1, PRKCD, DDB2, ALAS1, KEAP1, GPC1, CAPN1, TUBB6, ANKRD10, OSGIN1, ADO, BCL2, FFAR3, CATSPERH, KIFBP, RALGDS, GAA, PLCH2, DFFA,
FAH, ADGRD2, EPHA3, TAC4, KDM3A, POLR1D, TERF2IP, TNFSF14, CNNM4, TNFRSF25, MCOLN1, MAP7D1, PCSK1N, DUSP11, DNAH17, TNFRSF1B, CNPY4, TSEN2, PKD1, FBRS, HPSE, LGMN, PSTPIP1, POLD4, APBB1,
TEX11, ZNF197, P4HA2, CYP2W1, EDN2, SCAND1, FOSL1, LTC4S, JADE2, ZBTB32, PDIA2, NINJ1, ARHGEF17, AKR1C3, DYRK3, MIS12, GPN2, RNASE12, INO80B, ADGRG1, GNAI1, NT5M, CRY2, GTF2F1, ZNF79,
NISCH, SGSH, MVB12B, FOS, PAF1, ELF4, FUCA1, TOR1A, PAOX, CDH22, ZFR2, RIN1, CDK20, CSRNP2, PGK2, ROM1, NEUROG3, TLE6, EFCAB6, FEZ2, SLFN12, ZNF276, PDLIM7, LOC122526780, BAG3,
CRYGC, KLHL1, ANKRA2, ZBP1, POLL, HMOX1, HUNK, CCP110, PACSIN3, CNKSR1, TXNRD1, SGCB, ABL1, MYLIP, LRRC41, AEN, DUX4, OXCT2, RLN2, CISH, CEP15, DBF4B, MAPKBP1, RXYLT1, UNC13D,
ROGDI, IL2RB, SZT2, SLC6A11, CCL1, IGHMBP2, EML3, CCNL2, AMPD2, EMILIN1, RXRA, TNFRSF10C, PIWIL2, CASC3, TTLL3, NAA60, AOC2, AMN, AKAP8L, ENTPD2, GUCA2B, THSD1, KIF25, CIC, NAB2,
MAG, VDR, XPC, POMT2, PCDHA10, HAAO, SSTR5, PTPRN2, PLAC1, CLK3, NECAB3, SHANK1, NEU2, BRF2, ZNF692, SLC9A1, PNKP, CYP11B2, ELMO3, KHDC4, PHKG1, A4GALT, TXLNA, APOBR, MAPK8IP3,
TPRA1, IL2RA, NSUN3, CCDC134, FLCN, KRT86, KRT32, CASP10, TSC2, ADAM8, NPHP4, OPA3, CCR7, CYTIP, SLC46A3, SDF2, CLCN1, ARMCX4, GPATCH3, EAPP, TIGAR, VSTM4, TRIM11, PBXIP1, PDGFA,
MBOAT7, ABCB9, HAND2, FKBPL, SPTBN4, CREG1, KIR2DL4, PLEKHO2, COLGALT2, POLH, ZNG1A, R3HCC1, LAMA5, SULT1A2, NKX2-8, CGB8, ECE1, SLC9A3, FLNC, CPNE7, ADAMTS7, LFNG, TMEM59L, STXBP3, HS6ST1,
ZNF358, FASN, ADAMTSL2, TMEM115, MAD2L1BP, PTAFR, SUN2, CD226, ST18, ZNF467, SRF, HSF4, FHIP2B, RAB40C, POLG2, PSMB10, TKTL1, TCEAL1, SPEG, DAAM2, LY6G5C, SSTR3, CLCN7, FXR2, GPR37L1,
CCDC93, SLC4A5, CABP2, NPHS1, RPS6KA5, ZNF514, ZNF646, ALG12, CLEC4A, MICALL2, PLOD1, ZNF219, PLXNB1, CYP4F11, H2BC21, SH2D1A, ICOS, PLOD3, GRTP1, CCDC69, IL36R, RALB, RSPH6A, PARP3, TMEM63A,
TBC1D10C, GNB1L, ADGRE5, JAG1, PPM1D, FBXL12, CATSPER2, NELL2, ABCF3, UNC13A, VSX1, INPP5J, KRT17, PRKCQ, IL9R, STK17A, PLXNB2, PRMT8, KLHL27, COQ6, DDR1, PDE4A, ALDH7A1, COL7A1, ZNF212,
DNM1L, BMP1, CYB561D2, TRIM56, FUT5, RIPK1, HOXA3, TSKU, GSDMB, MATN4, RAB9A, PRRG2, XRCC1, TWIST1, TRAF4, SLC25A14, MAFK, CABYR, GPR68, FBXL8, LOC124900193, IQSEC3, IQCC, CD86, IFT140,
PITX3, COPS4, COQ8B, UBIAD1, TCF15, CYP1A1, EHBP1L1, AZIN2, SUPT7L, PILRB, SLAMF1, KAT2A, PLD3, MTERF4, MMP13, MALT1, PLEKHG3, IL26, PGRMC1, TNFRSF6B, COL16A1, GABRE, ZNF200, CORO1A, CHRND,
AGAP4, FGF3, ZAP70, PRICKLE3, KCNK10, FNDC8, HLA-F, COL4A5, SETD1A, MAPK13, SCNN1D, UNKL, TPPP, KCNC4, ZNF506, SLC13A2, SNAI2, FAM110D, CROT, IL9, TRIM15, RASGRP1, SEMA3B, TNFRSF14, UBE2A,
XPNPEP3, POLR2B, ZNF205, STBD1, TRIM46, PRKACG, ADAM15, E2F6, ZFTRAF1, KLHL36, CEL, CCDC51, CELF3, CD48, SCT, VASP, ASTE1, ATP8B2, NIT1, MKLN1, APOBEC3C, GRAP2, PLA2G6, PACSIN1, SLC6A7,
RPAP2, TUBGCP2, PILRA, CYTH2, ARSA, SCN1B, TRIM8, TNNI2, LHX1, WFS1, GRAPL, CDC45, KCNIP2, KCNAB3, SSTR1, PRKD2, RAPGEF1, PDE1B, FBXO2, PRSS22, TBCC, GFRA3, HIC1, RELB, SDHAF1,
DNAJB5, FOXO4, ARPIN-AP3S2, GNRH2, NEIL1, ACAP1, ABCC10, DNALI1, RARA, ATG9A, RAD52, SH2D3A, MGRN1, TRIM45, CGRRF1, MAST3, LIAS, TYK2, GRK1, DYNC2LI1, NBEA, GPR45, PGAM2, CFB, RCBTB2,
PLEKHA6, C2CD2L, GFOD1, FOXD2, KCTD17, PLEKHH3, BARX1, ZSWIM8, TBK1, IL11RA, PODXL2, CNTN2, SETMAR, AKAP17A, PRDM16, PTCD2, RAMP1, VPS9D1, ZCCHC10, PYGM, IRF3, URGCP, SRC, CSNK1G1, SERGEF,
UNC5C, GK, PTP4A3, CPLX3, CHRFAM7A, ANKEF1, IGFALS, CHRNA10, SLC1A6, KCNJ9, TMEM120B, FBXO46, HROB, GABRD, GBX2, LOC127933115, PGF, TM2D3, IL13, GZMM, CYTL1, NCR3, DOLK, LHB, OPRD1,
UBA3, PLCL1, INPPL1, SYNPO2, FOSL2, AP1G2, B3GAT3, PICK1, FLT3LG, AMPD1, SRPK3, BTG2, DNAAF1, ANKRD2, CHRNA6, PLAAT2, HSD17B8, CCT8L2, NEURL1, BCAM, ITGA2B, TLE3, SLC22A6, NVL, IGFBP3,
ZNF500, GPR65, PNMA3, TOB2, MOGAT3, CLSTN3, SLC12A4, ELAVL3, FUT7, CALY, CCL7, CHPF2, AGAP2, SAMD9, DEF6, OGFOD2, SNAPC2, MYL10, TM9SF1, TM4SF20, SMTN, SORBS1, IL21R, CD40LG, LINS1,
PPP1R13B, ZNF536, E4F1, RFXAP, INKA2, TPO, MBTPS1, HMGXB3, C5AR2, MAPK8IP2, KDM5C, ADGRG3, SKIC2, ITGAL, LUC7L, NRIP2, SOX18, GPR183, ERCC4, RPP38, IL4R, ANGPTL2, CRX, PREB, MED18,
RGL2, THAP3, PITPNM1, TNFRSF13B, NGB, RTEL1, EDN1, ST3GAL2, BRF1, COL4A2, TNFRSF8, ZBTB17, SCN4A, CEMIP2, NPIPB6, LSM1, PLCB3, P2RX4, PPP1R16B, JAG2, CYB5R1, UBE2Q1, ITGAX, LTBP4, COLQ,
BECN1, NUDT18, CYTH3, CYP20A1, OPN1MW3, ACE, ITGA7, CYP46A1, OGDHL, NKX2-5, SOCS1, SLC48A1, LTB, FOXO1, PRAF2, ULK1, CCR6, PPP1R37, TEFM, NOSIP, EMSY, ADAMTS2, CBX6, PANK4, DGKQ,
LCMT2, SLC4A8, KCNA10, TIPARP, LAMB3, TBC1D10B, INTS11, SSX5, TMEM259, BORCS6, CRTAM, IQSEC2, CD180, NUMA1, PTPRE, TSGA10, SNPH, ZNF362, TCTN3, DALRD3, ETV7, LCP2, NAXD, RFX1, DAGLA,
ZNF451, PKDREJ, MTHFD2L, TJAP1, EMX1, BEST1, SLC7A10, HLA-E, S1PR2, UCP1, PSTPIP2, MDM2, G6PC2, GOLGA8F, KIF3A, CBARP, PIK3R3, CDC42EP1, CASP9, APOBEC3G, SERINC1, IFT38, IPO13, MMP28, ATG2A,
PSMB9, EMC10, PTPN6, SIX2, TRAPPC6A, ZNF14, GPRC5D, PLD2, TSPOAP1, ZNF557, POM121L2, HBEGF, KAZN, IER5, PRKRIP1, UPF1, DOK1, MPPED1, BBC3, ERBB4, GNAT1, PSPC1, ULBP2, CHRNE, PEX13,
GADD45G, PTGES, IFNG, MOAP1, ZNF335, CSNK1E, MEPCE, DIP2A, YPEL5, COL17A1, FFAR1, ARSF, GFRA2, MDFI, PTGDR2, MC3R, CHST5, FAAP24, MBD1, GDPD5, UCP3, NCKIPSD, SUGCT, GOLT1B, KDM5A,
PDZK1IP1, CAMLG, IP6K1, OSGEP, UNC45A, RYBP, SH3YL1, PRCP, MUC6, SLC25A22, SCAP, FLNA, SOX2, PFKM, TSC22D4, CSF2RA, KCNH1, QTRT1, TRNAU1AP, SREBF1, CYP21A2, DTX2, MORN1, CSF3, HSPB7,
SEC31B, MYOG, SAR1B, RGS11, RNF103, GBX1, IP6K2, SLCO3A1, MFN2, CEBPE, TREH, SMARCD3, BTNL8, POMT1, HSPG2, LOC124907837, BCL2L10, RND1, TEX261, NQO1, ARHGAP1, DCAKD, ANPEP, MYH13, GTF2E1,
GPR162, SLC26A1, CLDND1, PPCDC, IZUMO4, NHERF4, ACY1, FKBP14, SQOR, TSTD1, WDR73, NPIPA6, BIN2, TCAP, LOC124904942, SGCA, IL10RB, NR0B2, ZNF322, RGS9BP, PORCN, NKX6-1, MAU2, COX15, RORB,
ETS1, SLC26A6, GADD45B, CD80, ZNF140, NKX2-1, IL16, SLC38A3, LIM2, NFU1, LRRN3, BTN2A1, CRYBB3, PGM5, BAX, DOK2, CD22, AP4S1, MMAB, ZBTB7A, STAB1, ZNF224, ASMTL, CCND2, ALX3,
RHBDD3, STARD3, SYNRG, TNK2, CDK3, FBXL15, SRRM5, NINJ2, IL22RA1, RING1, H2AB2, RNF31, SLC5A3, RRH, HMCES, ZNF562, DUSP3, CCDC40, LIPE, OPLAH, CRIM1, HOXA1, TSPYL2, SCPEP1, AGFG2,
RAP1GAP, LTA, CMKLR1, MPST, UNC119B, ZNF580, GJC2, ST20-MTHFS, USP20, MUC3B, CCDC71, HCN2, USP19, EFNB1, TULP1, SLC22A13, MAPK4, GPR15, POMGNT1, PIR, SMAD5, GAS6, GPD1, XPNPEP2, MAP6D1,
ZNF76, CNGB1, RASA4, GNB2, PHTF1, CCDC106, TBKBP1, PNPLA4, IL1A, GPR25, TRIP6, MAPRE3, FSHB, AMH, GPR171, HAPLN2, PSMC3IP, SCN2B, ITK, AOPEP, CDHR2, WDR62, SLC22A4, RGS14, LIMK2,
MYBPC3, SAMD14, CCDC86, SIGLEC9, MED9, MSRB1, SPAG6, IPCEF1, DYNLT3, FGF17, CLK4, NABP2, RHBDL1, CHD8, CALML4, ESRP2, GUCY2C, NIP7, PIK3R5, MROH7, TNKS2, KHNYN, TMEM144, DOK7, MAP3K12,
RABGEF1, RBM48, CPB1, PER2, CHRNG, NMRK1, CAPN2, CAPN11, ABHD14A, NFKBIL1, POU4F3, MLST8, RUNDC3A, ACP5, ATP1A2, BRMS1L, HLA-DMA, NPAS1, GRIN2C, FGF6, TNIP1, CREBBP, PTPRS, ERMAP, GRM3,
KRT7, SLC2A11, PSKH1, HOXB8, MYF5, HNF1A, ACOT11, PHF1, BCAT2, IKZF4, S100A13, MAN2A2, KLHL2, FICD, FAAP20, CFAP410, GNL1, ITGA5, MCAT, SCIN, NECTIN2, GRM1, DPEP1, ENTHD1, S1PR4

Decreased expression (883):
NUP85, TLCD3A, ADI1, C5, ISOC1, ZMIZ1, NUP93, VAT1, SLC35F2, SPAG4, HMGA2, PCCB, PLK1, LSM6, MNAT1, ARID5B, MYC, MYBL2, DHRS7, PLS1, HMGCS1, MELK, CDC20, GNAS, PSMD2,
ZNF586, ANO10, PSMG1, MAP7, MYLK, ERC2, CASP7, RNF130, EPB41L2, LBR, HEATR1, ZW10, NRIP1, HMGCR, PKIG, NCK2, RPIA, DDX3Y, CCNA2, FDFT1, WASHC4, PYCR1, SUPV3L1, POLE2, CTNNAL1,
SRD5A1, MRPS7, NETO2, SLC25A13, MSRA, PSRC1, RSU1, ENOPH1, SLC7A5, MIS18A, HS2ST1, C2CD5, LOC124907782, BLMH, PGM1, NUP133, TIMM9, SYNE2, SYNGAP1, MAP3K4, KIF15, ANXA7, CEBPA, SLC35A1, L1TD1,
FYN, MRPL58, PHKB, GLOD4, CHEK2, S100A4, INTS3, RFC2, SOX11, PLA2G2A, HADH, UGDH, CYFIP1, DIAPH2, RPL37, EEF1A1, WASF1, CDK4, BNIP3L, CCNH, EIF3CL, PAPSS2, HAT1, XRCC5, TRIB3,
HERPUD1, RPL30, RPS13, GOLPH3, MRPL12, CD81, CLIC4, ATP5PD, CDK1, RBM34, CPB2, FAT1, ACTG1, PHB1, APRT, TRIM24, GMDS, TGFBR2, TOMM70, FSTL1, TXNDC5, SPRY4, FGA, FCN3, SPRY2,
ANG, ITGB5, LARS2, USP11, PCBD1, NIPSNAP1, DPPA4, MTHFD1, ZHX2, RPS17, SMC6, PDXDC1, ADGRG6, DAG1, TBC1D5, CNOT7, SOAT2, ADAM10, MGLL, MTREX, RAB8A, NUPR1, YBX1, ABCE1, EXOSC9,
DENND2D, TRMT112, UTP20, CAMKMT, PLEKHJ1, SDCBP, SNRPC, CHPT1, RDH11, DROSHA, STMN1, BRD7, MAP3K5, MARCKSL1, LEFTY1, METTL13, PTMA, PPIA, ACO1, GLYAT, SFT2D2, ELMO1, KARS1, HNRNPA3, WDR70,
NUDC, RPS4X, MACF1, AHNAK2, TRIP13, SATB1, PRKDC, SNRPA, PROS1, PZP, NCAPD2, RPS18, DDAH1, PEBP1, PAIP1, RPS15A, ZDHHC3, SNRPF, FABP5, BABAM1, FAM149A, FIRRM, NME1, GGH, TUBA1B,
KDM1A, RPL41, SNX3, NT5DC2, DERA, NOL11, PARN, ST3GAL5, CHCHD3, H3-3B, ZMYM4, USO1, KDELR2, RPL7A, RPL27, GUCY1A1, TRDMT1, S100A10, TERF1, SC5D, FADS2, ZNF750, ACLY, GPHN, PLCB4,
LRRC59, KHDRBS3, RPL23A, SUMO2, KLF2, TRMT11, RPL3, NR1H4, SLIT2, LIN28A, TIMM8B, RPS10, ADGRG2, CRIPTO3, SLC19A2, TIMM13, PHACTR2, PPIP5K2, DCBLD2, PTPN12, TBCE, CSPG5, PMP2, CHRM3, COPS7A,
SEPHS1, DDX46, SPON2, ENDOU, UTP18, PTPRK, CNN3, DCPS, CTPS1, CDH19, PSME3IP1, AMMECR1, CHEK1, PLIN2, DAZAP1, NUDT1, RBBP4, PKIA, TRIM44, APCS, NPR2, LDHA, KLF6, SCCPDH, VPS28,
HYOU1, KANK1, PRDX4, CDK19, CHMP2A, CEP83, ARHGAP17, RNASE4, UGT2B15, FGFR4, SLC2A2, ROBO1, NENF, IDI1, PTGES3, THEMIS2, NFIL3, RPS27, LZTFL1, TUBA1A, TTC27, DPYSL2, LRRC40, RPL9, STAM,
HIBCH, RBM7, COMMD10, SLC39A2, ITFG1, ABHD6, ITIH3, FGG, EXTL2, GDPD2, GATM, ELP4, BPTF, TMEM183A, ITIH2, UBE2V2, HDAC9, ATP5MG, SLC2A10, HIVEP3, NR2F1, RLIG1, PUM3, PPP1CC, SYT17,
ALG9, BANF1, SDHC, DNAJC15, BBOX1, MCRS1, NPC1, TUBA1C, TAF4B, CLINT1, IKZF2, VIPR1, PALM2AKAP2, NAT10, UNG, SERPINF1, KIFAP3, VGLL4, GNB1, BAHCC1, TPT1, BUB1B, HMGCS2, ATF6, SUSD4,
COX6B1, SLC38A4, NPTX1, ECEL1, COG7, SUMO4, GPM6A, UGT2B17, TPM1, AARS1, SLIRP, BZW2, PIGR, C4BPA, CST1, ARL2, VRK2, PTX3, PDGFD, DLAT, MSMO1, OSBPL8, ZWILCH, SERINC5, EMP2,
SPTAN1, MPZL2, MBL2, SERPIND1, PARL, RPS2, TCF21, RPS12, HDAC2, GPATCH8, RTRAF, ADH6, PDS5A, PRPSAP1, LECT2, HMGB1, KCTD2, CASKIN2, ELOVL6, MAN1A1, DHX35, AGL, PLSCR4, ACSM3, SERBP1,
HNRNPA2B1, RPS24, TPD52-MRPS28, PCDH8, LXN, TSPAN13, XYLT1, NTM, CDK14, LIPC, MCUB, EIF2B3, TMSB15B, RPL32, SKAP2, LSM4, DNAJC5, PCSK1, FKBP3, XRCC6, BIRC5, RPL22, GSPT1, TNFSF18, IFNGR2,
FOXF1, TCN1, NPAS2, TAB2, PSME3, SMARCC1, POLA1, SDAD1, ANKS1A, NCAM2, ATAD2B, PPP2R5E, CBFA2T3, VRK3, BDNF, PGAP2, SYNCRIP, SULT2A1, COL9A3, LONP1, GOT2, ACSM2A, PLSCR1, KLF4, HNRNPH3,
GTF2E2, MRPL3, SIPA1L1, MAGEA12, FGB, MAPKAP1, RABGAP1L, RPS23, TMEM100, GATAD2A, VCAM1, RPS29, NHP2, COMMD1, MIS18BP1, CLIC3, RPS3A, SNF8, SORD, MRPS27, RHBDF2, CYP2J2, AACS, LMNB1, GUK1,
GGA3, MAP4, TMEM158, CLPX, NDUFS5, SNX6, ERH, KAT5, HOOK1, NDUFS6, SCD, TMA7, JPT1, TRIM6-TRIM34, KCTD11, GRB10, PECR, SREBF2, YWHAH, SLC17A3, PRDX5, BCAT1, PTBP1, HSP90AA1, NNMT,
MRPL23, CSPG4, HMGN3, CWH43, NDUFA3, SMAP1, SEMG1, F9, MTMR12, SAA4, SLC2A6, IARS2, PAPSS1, DCAF6, PCOLCE2, BLK, SERPINB7, UBA5, UBE2L3, LYZ, ANGPTL3, DNAAF5, STX7, CYP2C18, DDX39A,
TMSB10, DBI, SFTPD, RPS21, RPS15, GLRX5, SMARCE1, SERPINA3, CXADR, SERPINE2, EML4, FZD7, PLAGL1, NUP107, USP6NL, BACE2, SRBD1, AIDA, PA2G4, TCTN1, SF3A3, VKORC1, APOH, APIP, MCM4,
FGL1, DNMT3B, RPS26, EMG1, TMPRSS11E, NLGN4Y, RPLP0, RPL34, RHOBTB1, SH3BGRL3, MUC7, SAV1, FABP7, WBP2, NTS, NRTN, FAM20B, ALDH8A1, F12, KPTN, FXYD6-FXYD2, SLC11A2, TTLL12, SRSF8, CYP3A7-CYP3A51P,
SRSF3, MRPL19, NCOR1, TRAP1, GGPS1, SCAF8, SERPINA10, SERPINA7, CENPX, C8B, FIG4, POLR1A, ITIH1, GNPAT, RUVBL2, MTFR1, EIPR1, APOA1, VTA1, KIF18B, NUP205, ELOVL2, IMPA2, TESC, B4GAT1,
ANKRD28, TNFRSF21, AURKB, NIF3L1, IGF2BP2, MTCH2, OLFM4, RPLP1, UBE2N, LRRC61, ESRP1, DSCC1, TCHH, WDR12, CAMK2N1, CYB5R3, RHOT1, H2BC5, ATP5ME, RBM12, LARS1, LOC100533997, NPDC1, SLCO1B3, SRSF9,
TBC1D1, FOXN2, CTPS2, ATP5MF, PAFAH1B3, MAGEA2B, PDF, RCAN3, FNBP1L, AQP5, CACNG4, TMSB15C, ORM2, ACOX1, STX8, ARHGAP15, GAP43, EXOC5, PBX3, TCF12, RPL38, UGGT1, RPN2, CDC123, SHMT2,
TTC3, SQLE, TACC2, INPP5A, IDH1, U2SURP, UBE2C, WASF2, C1R, PFAS, GABRB3, WBP11, ARB2A, RBMX, TARBP1, UQCR10, HABP2, FANCC, SERPINB10, SF3A1, GIGYF2, TRA2B, TBC1D16, ITSN1, CEP70,
EBNA1BP2, TFRC, SELENOW, TDP1, TBC1D19, G3BP1, SNTG1, CMAS, NDN, TMEM47, ZMYND11, MYCBP2, H3-3A, MYRIP, RTN4, ATIC, POTEF, FN1, PRKD3, USP9Y, CAPRIN1, SERP1, SPG21, IGFBP4, SMAGP,
ALOX12, RPL13A, PGLS, PDHA1, PSMF1, COQ7, CFHR2, RPS5, KAT6B, RPL19, RPL36AL, GPR176, APOA2, H2AC19, SAP30BP, ABCA6, TCEAL4, UTP3, EBAG9, KLF7, NR2F2, SEPTIN11, ALCAM, VIPAS39, BEX2,
PHF21A, RPS6KC1, GINS1, HSD17B6, FUT4, PM20D1, HNRNPD, NMD3, NAT9, CX3CL1, RPS6KA3, ANXA5, PDCD6IP, RFC4, TMEM45A, DDX6, RRS1, SPC25, CASP8AP2, CCDC88A, XPOT, TOP6BL, PMM2, RPS6, ASCC3,
CYP51A1, COTL1, RPL6, PPIH, TRMT13, CALM2, ATP5MC1, RPL27A, GULP1, CKAP5, DPYS, FABP1, KBTBD11, NOTCH2, THOC2, CHI3L2, ZMYM3, UBE2J1, PABPC1, KRT1, TSPAN7, PEF1, HPGDS, EPHX3, ZBTB10,
PSMD8, CST4, DLGAP5, CSNK1G3, PTP4A2, H1-3, VDAC2, DNAJC13, NIPAL2, ACADL, RAP1GDS1, ZNF184, MRPL37, PTPN20, TMCC1, COA3, RGS7, ADSS2, BLM, SF3B2, QKI, SFTPC, FAM114A1, DNASE1L3, CD320,
CST2, STAP2, LSM3, KCNS1, TMPO, HSPD1, HEATR3, UBE2NL, VASH2, EXPH5, ZNF747, PRC1, PIK3C2A, SUSD5, NDUFC1, UBE2O, ENAH, EPB41L4B, MDH2, DPYD, CSTB, PLEKHA8, FLT3, KIAA1549L, MGA,
CPNE2, CHL1, DNAJB6, ZNF493, GOLGA3, FZD4, C1QB, SRSF2, CUL5, HIGD1A, SLC6A14, PFN1, DAB2, MYO10, RPL12, ECH1, EVPL, NSMCE4A, PGM3, HNRNPK, APOC3, UQCRH, ZC4H2, DONSON, CPNE3,
DHCR7, GPX3, LAS1L, MIA, SPRR3, IL33, DENND5A, GARS1, CYP39A1, HBG1, PFKP, SLC37A4, KLHL7, ATP5F1A, ZNF606, ABCG5, SIAH2, DET1, FBXO11, PHYH, HERC6, CANX, GRB14, NMI, RBM15B,
SNX5, COX5B, ECHDC1, SSX2IP, NUBP2, FN3KRP, NASP, NPC2
